Organism: Homo sapiens
Source: Enrichr library RNAseq Automatic GEO Signatures Human
Set type: genes differentially expressed between conditions of a GEO RNA-seq study

Up-regulated or higher (250):
LAMA3, MYOF, NR3C1, HSH2D, SULF1, ARNT2, TNXB, TMEM64, SLC12A7, MVP, NOTCH1, LONRF3, CELSR1, AAK1, SLC25A24P1, LGALS3BP, KLF2, EEIG1, CUX1, KLF4, RNF207, PPP2R5B, LASP1, NPAS2, RHOB,
CNNM2, WDR26, RFTN1, PTPN12, CYP4F23P, ATP8B2, BAMBI, SIDT2, WDTC1, TMC4, TNS3, OSBPL7, SPINT1, LAMA5, BCL9L, PLAAT3, ST3GAL4, OPN3, MTUS1, S100P, NBPF5P, MINDY1, MAST4, STC2, AKR1C3,
DOP1B, FGD3, KRT15, CSTA, GRINA, SHANK2, IRF2BPL, CCN1, ENTPD8, FAM157A, CTSF, MCF2L, IER3, PAPSS2, DLC1, TBXAS1, UGT1A6, BCAM, LRP1, ELOVL2, SECTM1, ATP8B1, CYP26B1, CLEC3A, LCN2,
RUBCNL, TSPAN15, FOSB, CREB3L2, ADAMTS9, ZFP36L2, SOX2, ANXA9, MINK1, MARCKS, WWP1, DUSP16, COL12A1, LENG8, TSPAN1, IQCN, FOS, CAMTA2, CYFIP2, POTEI, RUNX1, MYO15B, NR4A1, GAB2, GRN,
SAMD12, MUC1, PLXNA3, GAA, LRATD1, ANO7, ABCC1, ERBB4, SAT1, RAI1, MDK, ITGA5, PLEKHG6, NFAT5, DCDC2, RP11-358L22.2, ASCL1, AP000769.1, ZBTB4, ERBB2, UGT2B15, C1QTNF6, IGFBP4, FHL1, PA2G4P4,
NBEAL2, NFATC2, KIFC2, TM4SF18, FOSL2, FAM234B, TIMP2, CCN2, MLXIP, BANK1, ZNF185, NRBP2, VMP1, UCP2, SLC22A5, HECTD4, G6PD, JAG2, STX16, RBL2, GSTM3, PTP4A1, C1orf226, MROH1, CLMN,
TMPRSS11BNL, CTSD, PDK4, SPTSSB, ZMIZ2, KAT2B, CITED2, RCAN1, SYT10, STC1, IGF2R, NRG3, PEX11A, PLEC, TCN1, AQP3, SETD1B, PBXIP1, CEACAM5, CAPN9, PACS1, FBLIM1, HES1, ING1, PHLDA1,
KLHL4, EGR1, EP400, AOX1, PLXNB2, PABPC1, WWC3, NTN4, ARSJ, BCAS1, TOM1L2, TACSTD2, ERC2, CALCOCO1, NLGN2, RAB30, ALOX5, EPPK1, PMP22, MYPN, NECAB1, CDK18, SVIL, ELF3, PRR15L,
YPEL3, CYP1A1, ADIRF, EDN1, HIPK2, BICDL2, KIFC3, ZMIZ1, SH3YL1, GJA1, RREB1, PSME4, DUSP1, RNF213, PSCA, ITGB4, KIAA0513, HSPG2, NQO1, PDLIM1, NR4A3, SPIRE2, MICAL1, PUM2, SYTL4,
ARRB1, ECH1, SCUBE2, MACC1, PNPLA7, NHSL3, COL1A1, DOCK6, KIF13B, PLEKHG2, PRSS23, IGF1R, SEZ6L2, ATP2A3, NEDD9, PLEKHM1P1, LRP1B, LRP10, EPAS1, CEACAM6, QSOX1, POTEKP, TOB1, FBXL16, GPR37L1

Down-regulated or lower (250):
TRIM36, ALYREF, HMGB3, GRWD1, RDH11, HMGB1, LANCL2, DCTPP1, CDV3, MRPL3, TOMM6, KLF13, HENMT1, AFAP1L2, TIMCC, CCDC85B, CALB2, PLS3, FGFR4, HTATSF1, INSIG1, SMYD5, ITGB6, PUM3, PSMC1,
PKP1, LDLR, HNRNPR, CD109, VCAN, DOK7, TSN, EIF3B, IMP3, TGFB3, CH507-9B2.5, AAMP, LRFN4, ZBTB9, GNB4, IFI27, NUS1P2, NDUFAB1, MGP, PDZK1, NPR3, UTP20, CENPN, CACYBP, RUVBL1,
HMGCR, SLC25A15, DHCR7, RP11-673C5.1, DDX18, CCT8, NDUFS6, DCAF13, SNRPF, THAP12, CRABP1, EMC10, TOMM34, SSRP1, PDSS1, STAT1, ZBTB2, MAD2L1, IFI44, PNPT1, UAP1, CHN1, TMX4, ATP1B1, RRP15,
IFIT3, GALNT12, PRUNE2, SCD, CD36, BCCIP, FARSB, HERC6, ODF2, PPIL1, FAM3C, RIGI, CNOT9, BRIX1, RRP1B, RPS6KA3, ERCC4, USP18, SP3, NOL11, SUMO3, HMGB2, BZW2, FDPS, DNAJC22,
EPM2AIP1, ADIPOR2, MCMBP, ILF2, EIF1AX, PDXK, RPUSD1, MX1, NUDT21, MSMO1, PRKAR1B, DDX20, FURIN, ANP32E, TAGLN2, CCT5, STARD4, CCT2, PRIM1, SNRPD1, ACTL6A, ACLY, HSP90AB1, PRPF4, BRMS1,
PRKAR2B, CBX3, MTRNR2L3, SHISA2, NUDT15, TMEM150C, PUS7, POLR1B, ANXA8, TOMM40, EIF2S1, CDK2AP1, LOXL3, CCT7, STARD7, WDR12, OAS1, CDSN, ZNF778, SET, GTF3C6, DUSP2, MAGEF1, SYNPO2, POLE3,
SPOUT1, MVD, NIPAL1, ABCE1, NRXN3, NOM1, MRTO4, PRMT6, TP63, FERMT2, WDR75, MVK, ACAT2, TRMT6, RBMX, TIMM50, LTV1, AMER1, HNRNPAB, PSMD14, UPK3BL1, EPHA4, GFOD1, DBF4, BMP7,
GOLIM4, PM20D2, COPRS, NBN, IDI1, NAA15, METAP1, PIGW, RBM8A, LAP3, CYP51A1, FASTKD1, GEMIN5, LY75, CDCA7, CTNNAL1, HMGCS1, C9orf78, NOC2L, MARS2, FASTKD2, KRT17, NSUN2, WDR36, KRT6A,
DLX1, ATP8A2, LRP8, METAP2, BCLAF1, POLR1G, DOK4, SRSF2, PHF14, TCERG1, EBP, PPAN, CKMT1B, OAS3, DBI, PGP, OXCT1, IFIT1, LYAR, EBNA1BP2, RAN, SYT12, SEPHS1, KNOP1, DDX54,
MAP3K5, SRSF1, PLSCR1, LSS, TDG, ITGA6, ANAPC1, EEF2KMT, KLHL25, SP110, OAS2, CCDC34, RPP40, MSH6, RP11-382A20.3, GUCY1A2, SERTAD4, POP1, RIMS4, NOP56, TGFBR1, BARD1, SQLE, IMP4, MIS18A

Set: Cdyl2 Mir124 Nf-Kb Stat3-Dependent GSE150306 1
Study: GSE150306
